Gene list: Leishmania major_mouse_macrophage_GSE52624_microbe:255
Species: Mus musculus
Database: Enrichr library Microbe Perturbations from GEO
Study: GSE52624
Set type: genes differentially expressed after infection
Resource: http://www.ncbi.nlm.nih.gov/geo/

Up-regulated or higher (344):
Hk2, Pakap, Malt1, Eno2, Dusp4, Fam241a, Serpinb6b, Ms4a4c, Psmb8, Slfn2, Tpst1, Bcl2a1a, Exoc3l4, Tmem42, Rsad2, Ifi44, Scd2, Ddit4, Usp18, Pgk1, Sdc4, Cd180, Il1rn, Spdl1, F10,
Stat1, Gm9706, Cxcl2, Lrp11, F13a1, Fnbp1l, Ptgir, Dck, Samd9l, Fam72a, Idi1, Ankrd37, Ccl7, Herc6, Gpr176, Cycs, Tnfsf10, Parp9, Slamf9, Naa20, Cln5, Mt2, Eef1e1, Comtd1, Itgb8,
Rad51, Pno1, Phf11d, P2ry10b, Cst7, Cdc42ep2, Sqle, Adm, Nfkbie, Oit3, Ifi47, Psme2, Npy, P4ha1, Cd40, Gm20559, Slc6a8, Serpinb9, Gpat3, Gbp10, Htra1, Serpina3g, Dhx58, Hpse, Hsd17b12,
Slc28a2, Eno1b, Tmem26, Slc30a1, Igtp, Timd4, Csprs, Tgtp1, Kdr, Marcksl1, Tor3a, Ifi44l, Eif2ak2, Enpp4, Mthfd2, Hal, Slamf7, Daxx, Mx2, Pgm2, Parp12, Cadps, Col18a1, Mmp13, Ifit1bl1,
Irf7, Myo10, Saa3, Ifit3, Tnfaip3, Slc31a2, Stat2, Tnfsf9, Gprc5b, Zbp1, Nupr1, Vegfc, Gbp2b, Sap30, Ddx4, Gbp7, Kcnn4, Trim30d, Cd200, Pgm5, Helz2, Ranbp1, Trim21, Ptgs2, Cyp51,
Higd1a, Psmd8, Nr1h3, Zup1, Nop58, Cxcl1, Egln3, Rnf213, Gadd45b, Mthfd1l, Jun, Igf2bp2, AW112010, Fabp4, Ccl3, Slamf8, Hmox1, Vma21, Gbp2, Ly6a, Sod2, Gnl3, Hcar2, Bhlhe40, Ube2l6,
Xaf1, Slc2a1, Irgm1, Mmp14, Nfkbia, Ak4, Aldoc, Glrx, Acod1, Adamts1, Zbtb18, Slfn10, Tdg, Ccl4, Ccr1, Tent5c, Mcoln2, Cd274, Tnf, Irf1, Lilrb4a, Rbpj, Msr1, Gm2606, Ifrd1,
Rab20, Ddx60, Clec5a, C78513, Nmi, Hspa1b, Znfx1, Plek, Rgs1, Clec4e, Iigp1, Dph6, Rnf128, Plau, Cgas, Flrt2, Ifi202b, Trim13, Cdk6, Hmga1b, C3, Isg20, Gsr, Rigi, Folr2,
Pbk, Arg1, Pira2, Ifi35, Sfxn1, Parp10, Dram1, Nlrc5, Tpi1, Ehd1, Trim30a, Rgl1, Slfn8, Ier3, Mt1, Fabp3, D17H6S56E-5, Cd69, Anxa4, Dcbld2, Cdkn1c, Gvin1, Ifit2, Met, Srxn1,
Egln1, P4hb, Ccl5, Rgcc, Naa25, Ppa1, Dusp2, Hyal1, Ccnd1, Mx1, Slc7a2, Cd24a, Oasl1, Icam1, C2, Cmpk2, Slc2a6, Rrm2, Ndrg1, Bst1, Rtp4, Il2rg, Rhov, Dio2, Clic4,
Flrt3, Mlkl, Tpm4, 2500002B13Rik, Gbp6, Hspa1a, Pdk1, Ly9, Stra6l, Bid, Aif1, Isg15, Fam162a, Ninj1, Pou3f1, Slfn3, Ccl2, Gm7536, Hspd1, Myc, Nampt, Psmb10, Pla2g4a, Ccl12, Fabp7,
Pkm, Bnip3, Gpr84, Rasgef1b, Traf1, Ifi204, Parp14, Cxcl11, Ralgds, Oas1a, Hvcn1, Ca13, Gsta3, LOC100505088, Serpinb9b, Ifit1, Tasl2, Gpr31b, Lyzl4, Pnp, Spryd7, Tor1aip2, 3000002C10Rik, Pdpn, Cxcl10,
Oas3, H2-T24, Oasl2, Irgm2, Nap1l2, F7, Stx11, Gm9790, Acsl1, Gbe1, Cd72, Ctsk, Ccne2, Mefv, Pcna, Bst2, Treml6, Pgam1, Ifi209, Zcchc2, Fpr2, Anpep, Hilpda, G530011O06Rik, Gbp3,
Ldha, Azin1, Ccrl2, Tmem178, Snx7, Slfn4, Cd300lf, Casp4, Gch1, Plpp3, Gapdh, Pnp2, Lair1, Fcgr1, Ifih1, Myo1b, P4ha2, Gm16374, Timm8a1

Down-regulated or lower (255):
1600010M07Rik, 2010004M13Rik, 2310035P21Rik, Borcs6, 4930434J08Rik, Slc9a7, 8430436C05RIK, A430108G06Rik, A930018M24Rik, Abca7, Abca9, Abcc3, Abcd2, Abhd15, Abtb1, Acaa1b, Acot1, Adam22, Adgre4, Adgre5, Agmo, Ago4, AI956758, Ap1b1, Ap2a2,
Apoc1, Apoc2, Apoe, Arg2, Arhgap18, Arhgap22, Arhgap45, Arhgap9, Arhgef3, Arl4c, Arrdc3, Atosa, Atp10d, AU015263, B3gnt8, Bach2, BB163080, BC035044, Bckdha, Bmyc, Btg2, C130098B18Rik, Calhm2, Camk1, Camk1d,
Card6, Cbr3, Ccl24, Ccpg1, Ccr2, Cd163, Cd2, Cdc42ep3, Cebpa, Cfh, Chn2, Clec10a, Clec4n, Clmp, Comt, Cracr2b, Csad, Ctla2a, Ctla2b, Ctse, Cxcr4, Cyp27a1, Cytip, D130037M23Rik, Slc16a7,
Dbp, Deptor, Dgka, Dkk2, Dmkn, Dnaaf4, Dnajb14, Dnase2a, Ear12, Enc1, Entpd1, Ephx1, Eps8, Ermard, Ethe1, Eva1b, Fam107b, Fam234a, Fbxo32, Fcgr2b, Fcgrt, Fcrl2, Fgd2, Fh1, Frat2,
G730013B05Rik, Gab1, Gab3, Glis3, Glul, Gm10336, Gm11545, Ermardl1, Gng2, Gnpda1, Gpr155, Gpr160, Gpr34, Gprc5c, Gpx3, Hacd4, Hagh, Hepacam2, Hfe, Hgsnat, Higd1c, Higd2a, Hpgd, Id3, Ifnar2,
Ifngr1, Ift70b, Igfbp4, Igkv6-23, Il17ra, Il6ra, Ing3, Iqgap2, Itgb5, Ivns1abp, Kazald1, Kcnj10, Kctd12b, Kif3a, Klhl24, Klhl6, Kmo, Ldhb, Lifr, LOC100040601, LOC100504120, LOC100504423, LOC100505173, LOC75771, Lpar6,
Lsp1, Mafb, Man2a2, Man2b1, Map3k5, Mapkapk3, Mertk, Mex3b, Mfsd6, Mgst2, Mia2, Mrc1, Mterf2, Mtus1, Mxd4, Mylip, Ncf1, Neurl3, Niban1, Notch1, Ear2, Nt5dc2, Nuak1, Nuak2, Osbpl11,
Otulinl, P2ry12, P2ry6, Pald1, Pbxip1, Pck2, Pcmtd2, Pdcd4, Pde3b, Pdgfc, Peli2, Pik3ip1, Pink1, Pla2g15, Pld4, Plxdc2, Pnpla7, Polg2, Ptger2, Ptgs1, Rassf2, Rassf5, Rbl2, Rhobtb1, Rin3,
Rnf150, Rnf167, Rogdi, S100a9, S1pr1, Serinc3, Serinc5, Sidt2, Sirt3, Slc16a6, Slc26a11, Slc36a1, Slc40a1, Slc43a2, Slc46a3, Slc9a9, Slco2b1, Smap2, Snrk, Socs6, Ssh2, Stab1, Stard8, Sting1,
Stk17b, Sult1a1, Svip, Tcf4, Tcp11l2, Tent5a, Tesk2, Thbd, Thbs1, Tifab, Tnfaip8l2, Tm6sf1, Tmem176b, Tmem37, Tmem86a, Tppp3, Trf, Trp53inp2, Tspan13, Tspyl4, Txndc16, Uqcc5, Vgll4, Wdr45, Ypel2,
Ypel3, Zfp658, Zfp90, Zfp740, Zscan26, Zswim6
